RHPN2
Homo sapiens, CM4AI KOLF21J CRISPRi Gene Perturbation Atlas, Harmonizome

Up-regulated genes (220):
RBM24, PSPN, UNKL, SNCAIP, TMEM151A, CCL5, KBTBD2, RHCE, FCER2, NUTM2D, SYT15B, IL9R, TWIST1, PF4V1, ASDURF, KL, SALL1, FLRT3, MYL4, S100A2, WDR89, ZNF543, FAM209A, FOLR1, NDRG1,
VSIR, TPRX1, ANXA1, LPA, GNG8, DPYD, RNF183, OR2A1, CD1D, WNK4, TTLL2, BMP3, TMEM216, FADS6, GPR68, RAX, TMEM147, OTOP2, CARD9, DDX19B, CXCR2, GRAP2, STAU2, CFB, MINAR2,
CREB3, PADI1, PTGER4, GUCD1, LILRA4, LMNTD2, SLC6A4, POTEI, GRAP, ZGLP1, ZDHHC15, SH2D1A, IL5, ACER1, ST6GAL1, TRPV5, NRN1, UBE3A, C11orf58, ANKRD34A, SH2D6, CD274, CCDC70, SLC35G5, SPRR2A,
IL12RB1, SACK1D, ICAM5, SLC12A3, RGSL1, PITX2, CLUH, C3orf80, C18orf63, ANKMY1, CREB3L4, JAG2, MYZAP, ANKRD62, PKD1L1, TGM4, FOXN4, CDH22, OSR2, SLC17A3, CTXN2, ADAM20, TIMM50, PDE6A, PIK3CG,
NAA11, HMX1, GAGE10, MAP3K19, DRC4, SMARCA1, TLE6, PCDHGC3, CAMK2A, OLIG1, HFM1, HCRTR2, TEX101, NARF, LIPJ, KDM3A, PGLYRP2, MAGED4, CCDC83, C11orf87, CEACAM18, FYTTD1, PRG2, ADORA3, PLA2G6,
SLC11A1, CRB2, NFIA, DNM1, RSAD2, GYPB, REELD1, BIN2, GOLGA8H, HIC1, EVPLL, PRR22, POMK, HAMP, TEKT5, ADIRF, SHD, PLA2G2C, ST8SIA5, PPP1R14C, ADGRE3, EIF2AK4, TACSTD2, CD34, TRIM31,
LANCL3, LEP, NPHP3, CCDC187, NXPH3, MEIOSIN, RUNX3, SASH3, MATCAP2, SAMD5, ZBTB11, LURAP1L, ITGB7, S100G, SLC5A9, NWD2, PLA2G5, PTPRB, PLGLB1, LCN10, SLC39A4, LYG2, CBFB, PGC, CMTR2,
OR14A16, ITGAM, SULT6B1, IL4I1, MYRF, CLEC4D, C17orf107, GDF7, GPR78, CBL, TMEM31, RAPGEF5, SERPINA10, CEP19, ZNF66, ZNF750, TNRC6B, TSKU, H3C14, FAM43B, ACSL5, SIX1, ARHGEF7, WBP11, TRIM56,
TMEM191B, IMPG2, GRAPL, TAS2R10, C5orf46, APOBEC1, SLC6A13, LGI1, TTF2, RABGAP1, GNLY, ANKH, CCDC197, DEFB124, ANKRD18A, SRCAP, PSKH2, MUC5B, NOL8, ALOXE3
